# CPC018 A375 6H-forskolin-10.0

Organism: Homo sapiens
Source: Enrichr library LINCS L1000 Chem Pert
Set type: genes differentially expressed after treatment with a drug or compound
Resource: https://clue.io/

Up-regulated or higher (38):
CCNC, TALDO1, HUS1, MAP2K2, NPAS1, BHLHE40, ALOX5AP, ADD3, KCNJ12, COCH, PPIA, HBS1L, NCR3, MEIS3P1, TANC2, DTL, ADH5, GINS3, NR4A2, CD40, APPBP2, SYNRG, NBR1, CASKIN2, INHBE,
XPNPEP2, PRNP, GOLGA2, FASTKD5, MTMR7, PTMA, NRG1, MVB12B, PPFIBP2, ATP2B1, ARID4B, XK, ADAM10

Down-regulated or lower (17):
- ABHD2 (abhydrolase domain containing 2, acylglycerol lipase)
- ATP5PD (ATP synthase peripheral stalk subunit d)
- ATRAID (all-trans retinoic acid induced differentiation factor)
- BCLAF1 (BCL2 associated transcription factor 1)
- BMP1 (bone morphogenetic protein 1)
- BRF2 (BRF2 general transcription factor IIIB subunit)
- CD3E (CD3 epsilon subunit of T-cell receptor complex)
- CYP4F11 (cytochrome P450 family 4 subfamily F member 11)
- ENDOU (endonuclease, poly(U) specific)
- GATA3 (GATA binding protein 3)
- HDGFL3 (HDGF like 3)
- IL4R (interleukin 4 receptor)
- NOP14-AS1 (NOP14 antisense RNA 1)
- NOSIP (nitric oxide synthase interacting protein)
- PIGB (phosphatidylinositol glycan anchor biosynthesis class B)
- POP4 (POP4 ribonuclease P/MRP subunit)
- RUVBL1 (RuvB like AAA ATPase 1)
